Organism: Homo sapiens
Source: Enrichr library Proteomics Drug Atlas 2023
Set type: proteins whose abundance changes after treatment with a compound
Resource: https://www.nature.com/articles/s41587-022-01539-0

Up-regulated or higher (145):
- ABCB6 (ATP binding cassette subfamily B member 6 (LAN blood group))
- ACTR8 (actin related protein 8)
- ADCY10 (adenylate cyclase 10)
- ADIPOR1 (adiponectin receptor 1)
- AEN (apoptosis enhancing nuclease)
- ALKBH3 (alkB homolog 3, alpha-ketoglutarate dependent dioxygenase)
- ALPK3 (alpha kinase 3)
- ARHGDIB (Rho GDP dissociation inhibitor beta)
- ARL15 (ARF like GTPase 15)
- ASNSD1 (asparagine synthetase domain containing 1)
- ATAD2 (ATPase family AAA domain containing 2)
- ATAD2B (ATPase family AAA domain containing 2B)
- ATP8B2 (ATPase phospholipid transporting 8B2)
- BORCS6 (BLOC-1 related complex subunit 6)
- CASKIN1 (CASK interacting protein 1)
- CC2D2A (coiled-coil and C2 domain containing 2A)
- CCDC138 (coiled-coil domain containing 138)
- CCDC28A (coiled-coil domain containing 28A)
- CCNDBP1 (cyclin D1 binding protein 1)
- CEP83 (centrosomal protein 83)
- CLSTN3 (calsyntenin 3)
- CNOT8 (CCR4-NOT transcription complex subunit 8)
- CNTN1 (contactin 1)
- COX10 (cytochrome c oxidase assembly factor heme A:farnesyltransferase COX10)
- CPN1 (carboxypeptidase N subunit 1)
- CSNK1G3 (casein kinase 1 gamma 3)
- CTDSPL (CTD small phosphatase like)
- CYP4F11 (cytochrome P450 family 4 subfamily F member 11)
- DCAF10 (DDB1 and CUL4 associated factor 10)
- DCHS2 (dachsous cadherin-related 2)
- DCLRE1C (DNA cross-link repair 1C)
- DDB2 (damage specific DNA binding protein 2)
- DDX3Y (DEAD-box helicase 3 Y-linked)
- DFFB (DNA fragmentation factor subunit beta)
- DMWD (DM1 locus, WD repeat containing)
- DST (dystonin)
- DUSP14 (dual specificity phosphatase 14)
- F8 (coagulation factor VIII)
- FAS (Fas cell surface death receptor)
- FBXL14 (F-box and leucine rich repeat protein 14)
- FBXO31 (F-box protein 31)
- FDXR (ferredoxin reductase)
- FHIT (fragile histidine triad diadenosine triphosphatase)
- FZD7 (frizzled class receptor 7)
- GALNT14 (polypeptide N-acetylgalactosaminyltransferase 14)
- GCLC (glutamate-cysteine ligase catalytic subunit)
- GCLM (glutamate-cysteine ligase modifier subunit)
- GDF15 (growth differentiation factor 15)
- GNL2 (G protein nucleolar 2)
- GPANK1 (G-patch domain and ankyrin repeats 1)
- GPRASP2 (G protein-coupled receptor associated sorting protein 2)
- GRTP1 (growth hormone regulated TBC protein 1)
- GTF3C6 (general transcription factor IIIC subunit 6)
- H3C1 (H3 clustered histone 1)
- HBS1L (HBS1 like translational GTPase)
- HCFC2 (host cell factor C2)
- HMOX1 (heme oxygenase 1)
- HRAS (HRas proto-oncogene, GTPase)
- HSBP1 (heat shock factor binding protein 1)
- IFRD1 (interferon related developmental regulator 1)
- IFT22 (intraflagellar transport 22)
- ING4 (inhibitor of growth family member 4)
- IQCB1 (IQ motif containing B1)
- ITM2B (integral membrane protein 2B)
- ITM2C (integral membrane protein 2C)
- KCNAB2 (potassium voltage-gated channel subfamily A regulatory beta subunit 2)
- KDM5B (lysine demethylase 5B)
- KMT2B (lysine methyltransferase 2B)
- KSR1 (kinase suppressor of ras 1)
- MAN2B1 (mannosidase alpha class 2B member 1)
- MAP2 (microtubule associated protein 2)
- MDM2 (MDM2 proto-oncogene)
- MIPOL1 (mirror-image polydactyly 1)
- MRAS (muscle RAS oncogene homolog)
- MYBPC1 (myosin binding protein C1)
- MYH7B (myosin heavy chain 7B)
- NAP1L1 (nucleosome assembly protein 1 like 1)
- NLRC3 (NLR family CARD domain containing 3)
- NMNAT3 (nicotinamide nucleotide adenylyltransferase 3)
- NOP16 (NOP16 nucleolar protein)
- NOP53 (NOP53 ribosome biogenesis factor)
- NOSIP (nitric oxide synthase interacting protein)
- NOTCH3 (notch receptor 3)
- NQO1 (NAD(P)H quinone dehydrogenase 1)
- NR1D2 (nuclear receptor subfamily 1 group D member 2)
- OBSL1 (obscurin like cytoskeletal adaptor 1)
- OLFML3 (olfactomedin like 3)
- OSGIN1 (oxidative stress induced growth inhibitor 1)
- PALM3 (paralemmin 3)
- PDCD7 (programmed cell death 7)
- PDLIM3 (PDZ and LIM domain 3)
- PEX16 (peroxisomal biogenesis factor 16)
- PHKG2 (phosphorylase kinase catalytic subunit gamma 2)
- PHLDA3 (pleckstrin homology like domain family A member 3)
- PIR (pirin)
- PLEKHO2 (pleckstrin homology domain containing O2)
- PMF1 (polyamine modulated factor 1)
- POLR1D (RNA polymerase I and III subunit D)
- PPHLN1 (periphilin 1)
- PPIE (peptidylprolyl isomerase E)
- PSMB10 (proteasome 20S subunit beta 10)
- PSMB9 (proteasome 20S subunit beta 9)
- PTP4A1 (protein tyrosine phosphatase 4A1)
- PTRHD1 (peptidyl-tRNA hydrolase domain containing 1)
- RAB29 (RAB29, member RAS oncogene family)
- RAB30 (RAB30, member RAS oncogene family)
- RAP1B (RAP1B, member of RAS oncogene family)
- RBIS (ribosomal biogenesis factor)
- RBMXL1 (RBMX like 1)
- RBMXL2 (RBMX like 2)
- RITA1 (RBPJ interacting and tubulin associated 1)
- RNASE4 (ribonuclease A family member 4)
- ROR1 (ROR family WNT receptor 1)
- ROS1 (ROS proto-oncogene 1, receptor tyrosine kinase)
- RPL22 (ribosomal protein L22)
- RPP21 (ribonuclease P subunit p21)
- RSL24D1 (ribosomal L24 domain containing 1)
- RTL6 (retrotransposon Gag like 6)
- SATB1 (SATB homeobox 1)
- SCLT1 (sodium channel and clathrin linker 1)
- SELENOH (selenoprotein H)
- SERAC1 (serine active site containing 1)
- SERF2 (small EDRK-rich factor 2)
- SEZ6L2 (seizure related 6 homolog like 2)
- SLC1A3 (solute carrier family 1 member 3)
- SLC2A3 (solute carrier family 2 member 3)
- SMARCA1 (SNF2 related chromatin remodeling ATPase 1)
- SRXN1 (sulfiredoxin 1)
- STOML2 (stomatin like 2)
- SYTL1 (synaptotagmin like 1)
- TCOF1 (treacle ribosome biogenesis factor 1)
- TFDP2 (transcription factor Dp-2)
- TIMM17B (translocase of inner mitochondrial membrane 17B)
- TMEM134 (transmembrane protein 134)
- TMEM248 (transmembrane protein 248)
- TMLHE (trimethyllysine hydroxylase, epsilon)
- TPT1 (tumor protein, translationally-controlled 1)
- USP19 (ubiquitin specific peptidase 19)
- USP43 (ubiquitin specific peptidase 43)
- WDR53 (WD repeat domain 53)
- XAB2 (XPA binding protein 2)
- YBX3 (Y-box binding protein 3)
- ZNF239 (zinc finger protein 239)
- ZNF593 (zinc finger protein 593)
- ZNF814 (zinc finger protein 814)

Down-regulated or lower (147):
- FOXRED2 (FAD dependent oxidoreductase domain containing 2)
- TMEM126B (transmembrane protein 126B)
- ARHGEF3 (Rho guanine nucleotide exchange factor 3)
- MTA1 (metastasis associated 1)
- PRR11 (proline rich 11)
- AP5Z1 (adaptor related protein complex 5 subunit zeta 1)
- SLC12A5 (solute carrier family 12 member 5)
- CNOT6L (CCR4-NOT transcription complex subunit 6 like)
- MSRB2 (methionine sulfoxide reductase B2)
- TSR2 (TSR2 ribosome maturation factor)
- TMC4 (transmembrane channel like 4)
- THAP4 (THAP domain containing 4)
- JUN (Jun proto-oncogene, AP-1 transcription factor subunit)
- DZIP3 (DAZ interacting zinc finger protein 3)
- STC2 (stanniocalcin 2)
- CRAMP1 (cramped chromatin regulator 1)
- TPCN1 (two pore segment channel 1)
- MAGEE1 (MAGE family member E1)
- PRXL2A (peroxiredoxin like 2A)
- PPP1R11 (protein phosphatase 1 regulatory inhibitor subunit 11)
- TAOK2 (TAO kinase 2)
- IGF1R (insulin like growth factor 1 receptor)
- SLC12A8 (solute carrier family 12 member 8)
- GRAMD1A (GRAM domain containing 1A)
- LIX1L (limb and CNS expressed 1 like)
- CPA4 (carboxypeptidase A4)
- KMT5A (lysine methyltransferase 5A)
- PLEKHH2 (pleckstrin homology, MyTH4 and FERM domain containing H2)
- BACH1 (BTB domain and CNC homolog 1)
- CDCA3 (cell division cycle associated 3)
- SLC6A9 (solute carrier family 6 member 9)
- ITGB3BP (integrin subunit beta 3 binding protein)
- TBC1D8 (TBC1 domain family member 8)
- CEP70 (centrosomal protein 70)
- TMEM98 (transmembrane protein 98)
- N4BP2 (NEDD4 binding protein 2)
- OSTF1 (osteoclast stimulating factor 1)
- RNF26 (ring finger protein 26)
- CDC25B (cell division cycle 25B)
- HNRNPU (heterogeneous nuclear ribonucleoprotein U)
- CHPF (chondroitin polymerizing factor)
- BAG1 (BAG cochaperone 1)
- LRP10 (LDL receptor related protein 10)
- BLOC1S5 (biogenesis of lysosomal organelles complex 1 subunit 5)
- RAPH1 (Ras association (RalGDS/AF-6) and pleckstrin homology domains 1)
- DIAPH3 (diaphanous related formin 3)
- TENT5A (terminal nucleotidyltransferase 5A)
- SAYSD1 (SAYSVFN motif domain containing 1)
- FGFR2 (fibroblast growth factor receptor 2)
- YAE1 (YAE1 maturation factor of ABCE1)
- STK17B (serine/threonine kinase 17b)
- FBXO38 (F-box protein 38)
- SH3BP1 (SH3 domain binding protein 1)
- ZCCHC24 (zinc finger CCHC-type containing 24)
- FSD1L (fibronectin type III and SPRY domain containing 1 like)
- ZNF768 (zinc finger protein 768)
- BOD1L1 (biorientation of chromosomes in cell division 1 like 1)
- FAM171B (family with sequence similarity 171 member B)
- SPTLC2 (serine palmitoyltransferase long chain base subunit 2)
- TLL2 (tolloid like 2)
- GPBP1L1 (GC-rich promoter binding protein 1 like 1)
- HOXB9 (homeobox B9)
- TATDN2 (TatD DNase domain containing 2)
- ALK (ALK receptor tyrosine kinase)
- TMCO4 (transmembrane and coiled-coil domains 4)
- OSBPL7 (oxysterol binding protein like 7)
- DIXDC1 (DIX domain containing 1)
- EEF2K (eukaryotic elongation factor 2 kinase)
- PPP1R15B (protein phosphatase 1 regulatory subunit 15B)
- SNX10 (sorting nexin 10)
- BMERB1 (bMERB domain containing 1)
- GRN (granulin precursor)
- HERPUD1 (homocysteine inducible ER protein with ubiquitin like domain 1)
- ZDHHC20 (zDHHC palmitoyltransferase 20)
- RTN4R (reticulon 4 receptor)
- AASDH (aminoadipate-semialdehyde dehydrogenase)
- SEPHS2 (selenophosphate synthetase 2)
- SCD (stearoyl-CoA desaturase)
- TNFAIP1 (TNF alpha induced protein 1)
- NDFIP1 (Nedd4 family interacting protein 1)
- TUT1 (terminal uridylyl transferase 1, U6 snRNA-specific)
- SRP9 (signal recognition particle 9)
- SRP14 (signal recognition particle 14)
- HIF1A (hypoxia inducible factor 1 subunit alpha)
- SLC38A9 (solute carrier family 38 member 9)
- BHLHA15 (basic helix-loop-helix family member a15)
- FAM110C (family with sequence similarity 110 member C)
- CCDC25 (coiled-coil domain containing 25)
- HHEX (hematopoietically expressed homeobox)
- ZNF428 (zinc finger protein 428)
- ATP8B1 (ATPase phospholipid transporting 8B1)
- ZNF417 (zinc finger protein 417)
- SIK2 (salt inducible kinase 2)
- MT2A (metallothionein 2A)
- ZBTB45 (zinc finger and BTB domain containing 45)
- CHTF8 (chromosome transmission fidelity factor 8)
- ANKRD13C (ankyrin repeat domain 13C)
- WEE1 (WEE1 G2 checkpoint kinase)
- MCRIP1 (MAPK regulated corepressor interacting protein 1)
- DIP2A (DIP2 acetate--CoA ligase A)
- RNF149 (ring finger protein 149)
- ZNF460 (zinc finger protein 460)
- KCTD2 (potassium channel tetramerization domain containing 2)
- CDC42EP3 (CDC42 effector protein 3)
- FSTL3 (follistatin like 3)
- HEXIM2 (HEXIM P-TEFb complex subunit 2)
- RRN3 (RNA polymerase I transcription factor RRN3)
- RNF141 (ring finger protein 141)
- TMEM59 (transmembrane protein 59)
- ZDHHC2 (zDHHC palmitoyltransferase 2)
- ATF6B (activating transcription factor 6 beta)
- AP1S2 (adaptor related protein complex 1 subunit sigma 2)
- MMP15 (matrix metallopeptidase 15)
- PCK2 (phosphoenolpyruvate carboxykinase 2, mitochondrial)
- ZNF367 (zinc finger protein 367)
- EXPH5 (exophilin 5)
- UBN2 (ubinuclein 2)
- SLC43A3 (solute carrier family 43 member 3)
- MT1E (metallothionein 1E)
- WHAMM (WASP homolog associated with actin, golgi membranes and microtubules)
- RMND5B (required for meiotic nuclear division 5 homolog B)
- REX1BD (required for excision 1-B domain containing)
- KIF18B (kinesin family member 18B)
- LAPTM4A (lysosomal protein transmembrane 4 alpha)
- TMCC1 (transmembrane and coiled-coil domain family 1)
- MBOAT2 (membrane bound glycerophospholipid O-acyltransferase 2)
- UNC13D (unc-13 homolog D)
- CNNM3 (cyclin and CBS domain divalent metal cation transport mediator 3)
- TRERF1 (transcriptional regulating factor 1)
- EFCAB14 (EF-hand calcium binding domain 14)
- RTTN (rotatin)
- AMOTL1 (angiomotin like 1)
- GPT2 (glutamic--pyruvic transaminase 2)
- RTL8C (retrotransposon Gag like 8C)
- CCNE2 (cyclin E2)
- FAM241B (family with sequence similarity 241 member B)
- MSMO1 (methylsterol monooxygenase 1)
- SLC1A4 (solute carrier family 1 member 4)
- RIOK3 (RIO kinase 3)
- GJC1 (gap junction protein gamma 1)
- AMACR (alpha-methylacyl-CoA racemase)
- AAMP (angio associated migratory cell protein)
- PCLAF (PCNA clamp associated factor)
- HMGCR (3-hydroxy-3-methylglutaryl-CoA reductase)
- TSPAN3 (tetraspanin 3)
- CDCA4 (cell division cycle associated 4)
- CDC25A (cell division cycle 25A)

Gene set: Fumagillin
